# Cyanazine

Organism: Homo sapiens
Source: Enrichr library LINCS L1000 Chem Pert Consensus Sigs
Set type: genes differentially expressed after treatment with a drug or compound
Resource: https://maayanlab.cloud/sigcom-lincs/#/Download

Up-regulated or higher (244):
PLEK2, DUSP6, MDFIC, TMEM38B, SCGB2A1, ADGRE5, PLOD2, CREM, ADAM8, PLIN2, RGS10, P2RY14, PRELID3B, IER3, LAGE3, KRT23, GABARAPL2, STEAP1, MTMR11, PPARG, GTPBP8, ANK2, POLE2, CXCL14, UBE2E3,
PLP1, NMB, SST, HPGD, ERBIN, SPINK1, ZG16, ALDH2, TFF1, LGALS4, GAL, EDN3, SLN, GCG, ADAM28, SPINK4, CD200, ARL14, LY75, HBB, ANKRD46, SLC26A2, TTC39A, PROCR, AP1S2,
CDKN3, MRPL13, BTG2, DLD, SPON1, PSMD6, IRF8, IL1R2, GMFB, SYNM, SLC26A3, SULT1C2, MMD, REEP1, CTSH, CDCA4, MORC4, MARCKSL1, MYRF, POLE3, RAB32, MRPS28, BAG3, LCP1, UBE2N,
SFRP1, LPAR1, MRPL39, ARHGAP29, CA8, LY86, ACOT9, MLPH, SUB1, LGALS1, MYBPC1, OLA1, CLTB, WDR47, RAB9A, STK17A, F3, CBLIF, SRPX, CDK7, KCTD9, PNP, LAMA3, CGA, HOMER1,
PSMA3, GATM, PLEKHF2, FNBP1, CHRNA3, CA4, PLEK, PDZRN3, ALDH1A3, SERPINE2, LXN, CKB, ECI2, HSD17B2, ADAMDEC1, LIPF, CYB5R4, PRPF4, KDELR3, ATP6V1D, TICAM1, RELN, ABCA8, LYZ, SMPX,
MME, ACSL5, CXCL8, ZEB1, HIGD1A, CCL20, ATP5F1C, COPS4, ASNSD1, PKP2, CEACAM1, KDM5D, RGS2, PHYH, CEACAM7, TGFBR3, PLAC8, ITPR1, GCA, MRPS16, FGD6, MOXD1, PLCE1, DNM1L, APOO,
LAMB1, MECOM, RAB29, POMP, HSPA2, KRT20, SRGN, RIPK2, WWTR1, TFPI, PIGB, ADAM19, SPRY4, ACAA1, CCNB1, ACTG2, PROM1, CYBA, SYNGR2, SERPINB9, F2RL1, GSTM3, BCL2A1, GALC, ANKRD28,
LPXN, SCML1, PPP1CB, WSB2, TFPI2, ATP1A2, TIMM9, CRLF1, OSBPL3, MYBL1, TMEM14B, TNFRSF10B, CILP, AK1, ADA, TMEM158, MSX1, TSPAN5, FOSL1, FOXF1, ISG20, EGR3, ARL1, RBBP7, PLAT,
TM4SF1, SRI, BICC1, ANXA3, SLC4A7, EGLN3, SLC4A4, GPM6B, ANXA10, CA2, PRSS3, PLA2G2A, GKN1, CPVL, FABP4, IL6ST, DCPH1, HCCS, IL32, CRABP1, RFTN1, AREG, CD36, MYOZ2, SOD2,
FLNC, SELENOT, VAMP7, AKAP12, DUSP4, GPRC5A, GEM, FKBP1B, PLN, HSDL2, EIF1AY, COMMD8, HSPA4L, TMEM106C, SPAG4, HLA-DOB, IL20RA, GCH1, CYB5R2

Down-regulated or lower (244):
SCGN, KMO, HIP1, ATF4, CCND2, CREB3L2, LTBP3, CLDN1, CTNND1, LY6E, KAZN, HNRNPL, IGFBP5, CBS, MAZ, CHP1, NUPR1, RXRA, SMCO4, TMEM259, SLCO3A1, OS9, ST6GAL1, CEACAM6, TRIM16,
TSC22D3, COG7, UPF3A, IFT122, IDH1, GCLC, PPOX, PPL, TAGLN, SMC1A, MAST4, SLC1A5, NOP53, CPE, GSTA1, RABEP2, TSKU, KCNJ16, WASF2, NTS, SLC27A2, ZNF638, SC5D, SLC38A2, AQP3,
KRT13, CLU, PCSK1, EHF, MCOLN1, TBL1XR1, EIF2S3, PGAP3, CRISPLD2, PCK2, BRD2, KRT18, SERPINH1, SCGB1A1, NUSAP1, STAT2, IGLL1, RBM34, SCG3, NR1H2, STK39, AKR1C2, LYPD1, PYCR1, MXRA5,
TOR1A, PDGFC, SOX11, HSD17B7, CNMD, SCARA3, MAFB, CALCB, CDH2, TMEM87A, EPHX1, HMG20B, PPP1R3C, CD9, SHMT2, SV2B, SQSTM1, LAMP1, KEAP1, SELENOP, FN1, KIF14, GSR, OGT, GNAS,
GLUL, CES2, TES, IL6R, ZCCHC14, COMT, PCNA, CAST, CEACAM5, GLG1, AKR1C1, C1QA, GALNT14, ELN, CHAC1, CASP2, PWWP3A, KCNK3, SPRR1B, ZBTB16, HIRIP3, TRIM24, CASP10, JMJD6, S100A2,
SQLE, SERPING1, COPG1, PRR14, PGGHG, SLCO4C1, GRIA2, ALDH3A1, RPS26, COMP, ASNS, SIGMAR1, A2M, SFTPD, DHCR24, FDPS, DGCR2, NEFH, SNAP25, DCLK1, TBC1D16, SYBU, KRT7, PGD, FUS,
ASS1, HERPUD1, KDELR1, STEAP3, CFB, SFN, ARL4A, DDX10, SCARB2, CHST1, SMARCD2, DCAF11, AUTS2, CRYBG1, YY1AP1, TALDO1, RARRES1, AKR7A2, BEX1, MAMLD1, SLPI, NUMA1, CLCA2, NR0B1, PABPC3,
SERPINB2, MSMO1, PLXNB2, ALCAM, NPIPA1, CHD9, POLR3E, CSNK1A1, PAN2, SCG2, PRR4, PIP, CDC25B, CRISP3, XPOT, STATH, SOWAHC, S100A7, IRS2, ID2, SYT1, SIRT3, PHGDH, GRK2, TNFSF10,
CES1, SLC3A2, DHCR7, TPSB2, CRYM, HMGCS1, GTF2I, GNE, STIP1, KRT5, JUP, SCNN1A, SCD, CIAO3, MSMB, WBP2, TMEM135, ADO, TRIM29, WT1, CCNF, PSAT1, CSTA, SLC7A11, XYLT1,
TPSAB1, PKP1, KRT15, NCOA2, C1QB, EIF5A, BGN, BCAM, HMGN3, GPNMB, VSNL1, KRT17, PLCB1, ADGRG2, EIF4EBP1, STT3A, SH3BP4, SRD5A1, TACSTD2
